Organism: Homo sapiens
Source: Enrichr library LINCS L1000 Chem Pert
Set type: genes differentially expressed after treatment with a drug or compound
Resource: https://clue.io/

Up-regulated or higher (50):
ACTG1 ADH5 AKAP13 ALG12 ARID4B ARPC2 ASRGL1 BAP1 CA14 CCDC106 CCL17 CCNC CEP76 CLOCK COPZ1 CPD CTNNAL1 EBP EFCAB11 EPAS1 GGCX GPR137 H2BC8 HCCS HTR3A
HTR5A IGF1R IL22RA1 INF2 ING1 INTS1 ITGB1BP1 LRPAP1 MAIP1 MOG NCK1 NMT1 NR2E3 P2RY13 PCNA PLCE1 PTPN21 PVR SH3BP5 TAF4 TGFBR2 UBR7 XK ZNF329 ZNF83

Down-regulated or lower (27):
ABHD2 ADAMTS12 ADCK2 AOAH APOC4 AQP1 ARHGAP25 ASGR2 ASPH ATP8B4 CAPRIN1 CHI3L1 CMA1 CRB1 CRHR2 DKC1 DLK2 DSN1 DUSP1 ERBB2 FKBP4 GNRHR GOLPH3L HROB NCOA3
NTRK2 QTGAL

Gene set: CPC006 SW620 6H-pf3845-10.0
